# MGS1039 Murine C2C12 myotube 3d diff PGC1a expression v control GSE42299

Organism: Mus musculus
Source: Enrichr library SysMyo Muscle Gene Sets
Set type: genes differentially expressed in disease samples or models against controls
Resource: http://sys-myo.rhcloud.com/

Up-regulated or higher (244):
2310061I04Rik, Abhd6, Acaa2, Acadm, Acadvl, Acat1, Ackr3, Aco2, Acot13, Acot7, Acy3, Adk, Adss1, Afg1l, Aifm1, Ak3, Akr1b8, Alas1, Alkbh6, Alkbh7, Aspa, Atp1a1, Atp1b1, Atp5f1a, Atp5f1d,
Atp6v1d, Atpaf2, Bbln, Bdh1, Ca2, Card19, Chchd10, Chchd3, Ciao1, Ciapin1, Ckmt2, Cluh, Clybl, Cmc2, Cnih4, Comtd1, Coq5, Coq6, Coq9, Cox10, Cox11, Cox14, Cox5a, Cox6a1, Cox6b1,
Cox7a1, Cox7a2l, Cox8a, Cox8b, Coxfa4, Crybg2, Cs, Csrp2, Ctsf, Cyc1, Ddit3, Dgat1, Dhrs11, Dlat, Dlst, Dnajc15, Echs1, Eif1ad, Endog, Esrra, Etfa, Ethe1, Fa2h, Fahd1, Fam162a,
Fastk, Fdx1, Fh1, Fmc1, Fos, Gatd3a, Gde1, Gfm1, Glrx, Glrx5, Gm5436, Gmnn, Got1, Gprc5a, Grpel1, Grsf1, Gsto1, Hadha, Hagh, Hccs, Hes1, Hibadh, Hk1, Hmox2, Hsdl2,
Id2, Idh3a, Idh3b, Idh3g, Immt, Isca2, L2hgdh, Ldhb, Letmd1, Lipt1, Lpin1, Mal, Manf, Mavs, Mcrip2, Mcur1, Mdh1, Mdh2, Mfn1, Micos10, Micos13, Miga2, Mrm3, Mrpl12, Mrpl19,
Mrpl20, Mrpl30, Mrpl34, Mrpl37, Mrpl43, Mrpl46, Mrpl47, Mrpl55, Mrps2, Mrps23, Mrps27, Mrps30, Mrps35, Mterf2, Mtfp1, Mtres1, Mtx2, NCBP2-AS2, Nceh1, Ndrg2, Ndufa5, Ndufa6, Ndufa8, Ndufa9, Ndufaf1,
Ndufaf4, Ndufaf5, Ndufb10, Ndufb5, Ndufb7, Ndufb9, Ndufc2, Ndufs1, Ndufs6, Ndufs7, Ndufs8, Ndufv1, Ndufv2, Nefl, Nmrk2, Nppb, Nr0b2, Ntan1, Nudt19, Ogdh, Opa1, Osbpl1a, Oxct1, Pank1, Pcolce,
Pdha1, Pdhx, Pdk4, Pdxk, Perm1, Pex2, Phb2, Phyh, Pi4ka, Pmm1, Ppif, Pptc7, Prdx3, Psmb10, Ptges2, Ptgr3, Pvalb, Qrsl1, Retsat, Rgcc, Rilp, Rmdn1, Rpa3, Rrm2, S100a1,
S100a13, Scn1b, Sdha, Sdhaf4, Sdhb, Sdhd, Sgta, Sirt3, Sirt5, Slc12a7, Slc25a11, Slc25a12, Slc25a19, Slc25a39, Slc25a4, Slc2a4, Slc31a1, Slc37a2, Smpdl3b, Sod2, Spsb4, Ss18l2, Suclg1, Tcn2, Tfrc,
Timm44, Tle5, Tm6sf1, Tmem147, Tmem70, Tnni3, Tpm3, Trak2, Trib2, Trp53inp2, Tstd3, Twf2, Txn2, Upp1, Uqcr10, Uqcrc1, Uqcrc2, Uqcrfs1, Uqcrh

Study: GSE42299
